TP53
Homo sapiens, Harmonizome dataset CM4AI KOLF21J CRISPRi Gene Perturbation Atlas

tumor protein p53. This gene encodes a tumor suppressor protein containing transcriptional activation, DNA binding, and oligomerization domains. The encoded protein responds to diverse cellular stresses to regulate expression of target genes, thereby inducing cell cycle arrest, apoptosis, senescence, DNA repair, or changes in metabolism. Mutations in this gene are associated with a variety of human cancers, including hereditary cancers such as Li-Fraumeni syndrome. Alternative splicing of this gene and the use of alternate promoters result in multiple transcript variants and isoforms. Additional isoforms have also been shown to result from the use of alternate translation initiation codons (PMIDs: 12032546, 20937277). [provided by RefSeq, Feb 2013] (NCBI Entrez Gene Database, 7157)

Set type: gene perturbation
Association: gene-gene perturbation associations by differential expression of gene A following perturbation of gene B
Measurement: gene expression by RNA-seq

Increased expression (217):
ART1, SYNGR4, PCDHA2, DES, LCNL1, PTPRC, TRIM15, TMEM176B, C9, SIX2, GUCY1A1, TDRD9, SOST, TPPP, TCF21, ACKR3, OR6J1, TSPAN19, OR5V1, AKAP6, FFAR2, PTP4A1, UPK3A, LIPC, RAB11FIP1,
PSAPL1, SMARCA5, PCDHA3, GJD2, CCDC17, C4orf17, ACOT1, SLC6A18, P3H1, TKTL2, ADAM33, RSPO1, BIRC7, SPDYE11, TMEM217, RLN3, HBB, MMP20, WT1, ZNF560, TNFRSF13B, SLC6A7, USP26, TNRC6C, CTRC,
TM4SF1, HES7, HES5, APLN, ATOH1, TMEM236, TMEM276-ZFTRAF1, SMIM38, CCN3, ESS2, H2BC1, GPX5, SEMA4G, OTOR, PKD2L1, C20orf202, BRD3OS, JAML, SPATA46, CSNK2A2IP, ERLN, SPDYE8, WASH8P, LINC02268, FAM246C,
H3-7, H3C3, H2BW1, TBC1D3B, OR1C1, PRR11, KCNT1, C1QTNF9, C1QTNF8, RSPH14, MYH13, TLR7, IL5, IL4, INSRR, TCF23, TACR2, FOXC1, GATA2, ZNF687, ASIC3, WNT9B, GPR83, FGFBP2, SPAG4,
RGS21, CYP3A4, MYO1G, CD80, ITGBL1, SPZ1, CCDC158, MYF6, CLIC3, TNR, BTNL3, KNCN, CTAGE4, PLA2G4E, CMTM5, KCNJ18, PXT1, USP17L7, AMER3, FAM25G, ACKR2, TBC1D26, IHH, ZNF479, CPSF4L,
ANKRD63, IDI2, TRIM7, CPN2, ADAM18, CCDC70, TEX26, SLC17A2, MB, GOLGA8O, PGR, IGF2, SCML4, UGT2B15, SLC6A17, C16orf78, CPA5, APOC4, RSPH10B, PCDHGA4, SERPINA5, CFI, PTCRA, MRGPRX3, PPP1R3G,
MMEL1, MMP13, NKPD1, OXER1, AREG, MNX1, OR14A2, CLEC2A, CD226, TMEM52B, TEX35, SP9, RXRG, DUOXA1, TDO2, NDUFAF2, GAD2, STOML3, CLCNKA, TSSK1B, PSMA8, C14orf180, CACNA1S, THOP1, SVIL,
ITPR1, SELENOO, REP15, GDI1, WIF1, YPEL3, SIK1, NDUFAF3, GPC6, CRTC2, CHRNB4, EPS8, DDAH1, ZNF274, ATP5F1B, ZNF669, DAP3, IL17RC, LCMT1, LIN7C, OSBPL3, RARA, TADA2B, KCNMB3, ZFYVE28,
LIFR, CNOT4, DCPH1, SLC7A3, EPHB6, HP1BP3, TBC1D14, CCL28, ADAMTS13, DPP10, MRPS18C, SSH2, BMPR1A, STAG2, SLC27A2, CHML, PTPRN

Decreased expression (114):
KISS1 KIF11 SEMA3G MUC19 PCDHA1 BTC CCDC154 CTSO SLC39A4 MYOM2 LILRB3 SLC46A3 C1orf162 TMEM132C ARL17B THSD1 RSPH1 VCX MRC1 TRIM46 MEIKIN DLX4 MS4A18 CYP2E1 SCN2B
ADAMTS7 FGF22 CBLIF DOP1B ATP5MJ PANK1 CAPN9 PHF14 PLN ABCA9 KL LAMTOR1 VCX3B GZMM CXCL14 LTBP1 UBAP2 PPP2R5B TCP11L2 FAM240A NTN5 ECM1 GCOM1 SPTBN2 GAL3ST2
TM4SF19 SLC7A9 PLET1 AKNAD1 PDPR CD244 KLK14 PHOX2A SST SCN3A DAND5 NICN1 PIK3R6 ANKRD2 LMBR1L TNFRSF10B GRIP1 GALNT8 NUP43 VSTM2B GSTM2 TAOK3 DDB2 SENP2 RPS21
ABCG2 CYP7B1 MATCAP2 ARL5B ATL3 RAB6B SDHAF2 DRAM1 MANSC4 MUC16 NAPRT CCDC146 BFAR FAAH HCN1 PFKFB1 ARL8A ZNF587 SERBP1 SNAPC5 PITPNM1 ERVMER34-1 SEC14L1 RPS19 DAB2IP
EML5 EEF1A1 ASCC3 WDR90 DENND6A LPIN2 MSH5 RANBP3 FRMPD1 BAX ELF2 HPS1 TRIM9 RYK
